# ALDH2

Organism: Homo sapiens
Source: Harmonizome dataset CM4AI KOLF21J CRISPRi Gene Perturbation Atlas
Set type: gene perturbation
Association: gene-gene perturbation associations by differential expression of gene A following perturbation of gene B
Measurement: gene expression by RNA-seq

aldehyde dehydrogenase 2 family (mitochondrial). This protein belongs to the aldehyde dehydrogenase family of proteins. Aldehyde dehydrogenase is the second enzyme of the major oxidative pathway of alcohol metabolism. Two major liver isoforms of aldehyde dehydrogenase, cytosolic and mitochondrial, can be distinguished by their electrophoretic mobilities, kinetic properties, and subcellular localizations. Most Caucasians have two major isozymes, while approximately 50% of Orientals have the cytosolic isozyme but not the mitochondrial isozyme. A remarkably higher frequency of acute alcohol intoxication among Orientals than among Caucasians could be related to the absence of a catalytically active form of the mitochondrial isozyme. The increased exposure to acetaldehyde in individuals with the catalytically inactive form may also confer greater susceptibility to many types of cancer. This gene encodes a mitochondrial isoform, which has a low Km for acetaldehydes, and is localized in mitochondrial matrix. Alternative splicing results in multiple transcript variants encoding distinct isoforms.[provided by RefSeq, Mar 2011] (NCBI Entrez Gene Database, 217)

Increased expression (235):
MAOB, GPR34, RHCE, DUSP2, BTLA, PDE7B, SDS, PGM5, FAM186A, TRIM72, IMPG2, ADRA1D, LTB, CD1D, OR2F1, PAX7, CYP3A7, ANKRD61, HIGD1B, TEKTIP1, SPAM1, WEE2, XKR3, SULT2B1, GJB2,
NDRG1, HLX, MRPL53, UNC13C, TMPRSS11D, USP26, C7, NCMAP, SCGB3A1, WNT3A, ADRB2, GFRA3, TSGA13, OR2J3, OR2J2, TRPV3, TAS2R13, TAS2R19, MPL, ZAP70, RSPH1, HMX1, ACY3, CHRNB2, MYL5,
KRT77, C1R, LRRC63, SYCP3, GUF1, MFAP5, LYNX1, GCKR, GMFG, FAM89A, SHE, RIMBP3C, ITIH4, SPATA31G1, EIF2S3B, PSPN, DUSP8, POM121L2, PKD2L1, C1QTNF9B, NHLH1, VIT, LY6K, CLEC6A, MEAK7,
CFAP65, ADAMTSL4-AS2, PRRT1B, SMIM45, H4C12, SMIM35, SMIM31, MYMK, IHO1, CPHXL, PLAAT2, MROH5, POU2F3, TMEM235, ULBP1, FAM178B, CLIP4, CCN5, IFIT2, KLHL31, ACTL8, RGS9BP, NKX3-1, CXCL14, GDF10,
WNT9B, PLEK2, TAS1R1, SAMD15, OOSP1, VCX3A, VCX3B, SASH3, FOXI2, C1QL2, COL19A1, NMBR, ZSCAN4, CALY, CCNI2, GCGR, DND1, OXGR1, OR56A4, ZNF541, BTNL8, NYX, ZNF132, ESAM, DES,
C11orf16, PCDHGB4, LRCOL1, NPPA, NACA2, FNDC1, FNDC9, AQP2, CYP2C18, ART4, TTC16, HUS1B, MAB21L1, FAM209B, NUPR1, SHISA8, CLEC18C, TEX19, CPA2, NIPAL4, CXCR6, PRTN3, NANOGNB, INSM1, CDH17,
KLF4, WFDC6, HTR1B, RBM24, LRRK2, NLRP9, MS4A12, UPK1A, NLRP6, CNGB1, KIF12, CLEC18B, PDSS2, OPALIN, GPRASP1, CD3G, ADRA2A, SLC10A6, RAMP3, RNASE6, PRSS21, SLC36A2, TWIST1, GRM6, NRSN1,
TAS2R46, LAMB4, AGO1, GH2, SLITRK1, PLGLB2, MLC1, PLGLB1, ACKR2, SUN3, CLCA4, CD86, IL10RA, TTC36, TEX35, MAGEA12, MEIS1, KCNA5, TLK1, NIBAN2, KLHDC8B, ZNFX1, EVI2A, DNAH6, GLIPR1,
TMEM253, RAD21L1, ZNF480, UGGT1, TIGD5, CHP1, DNAJC15, TOMM20L, DDOST, ABHD1, TGM2, HSPA1L, FDXACB1, GOLGA7, CDIP1, SLC16A4, SNCAIP, SEPTIN6, EVC, PYCR1, SCD5, NUDT11, PPTC7, CGAS, SYPL1,
SH3D19, HAS2, SCYL1, NSMCE2, SNRPF, LMNB2, CRACR2B, CAP2, EIF4G2, ECHS1

Decreased expression (105):
- LRRK1 (leucine rich repeat kinase 1)
- PYY (peptide YY)
- FJX1 (four-jointed box kinase 1)
- PMP22 (peripheral myelin protein 22)
- PCDHA3 (protocadherin alpha 3)
- NELFB (negative elongation factor complex member B)
- ZBBX (zinc finger B-box domain containing)
- EFEMP2 (EGF-like fibulin extracellular matrix protein 2)
- TMEM215 (transmembrane protein 215)
- POU5F2 (POU domain class 5, transcription factor 2)
- TEX38 (testis expressed 38)
- CFAP74 (cilia and flagella associated protein 74)
- TBC1D28 (TBC1 domain family member 28)
- PRRT4 (proline rich transmembrane protein 4)
- SOST (sclerostin)
- SNAI2 (snail family transcriptional repressor 2)
- EMCN (endomucin)
- GSTM2 (glutathione S-transferase mu 2)
- PROB1 (proline rich basic protein 1)
- HYAL1 (hyaluronidase 1)
- GABRA2 (gamma-aminobutyric acid type A receptor subunit alpha2)
- NAGS (N-acetylglutamate synthase)
- PDZK1 (PDZ domain containing 1)
- LGI2 (leucine rich repeat LGI family member 2)
- LOX (lysyl oxidase)
- PRR22 (proline rich 22)
- CES3 (carboxylesterase 3)
- KBTBD11 (kelch repeat and BTB domain containing 11)
- CAPN14 (calpain 14)
- SPDYE16 (speedy/RINGO cell cycle regulator family member E16)
- TNN (tenascin N)
- UNC5A (unc-5 netrin receptor A)
- RNF128 (ring finger protein 128)
- ADRA2C (adrenoceptor alpha 2C)
- LDB2 (LIM domain binding 2)
- LCN2 (lipocalin 2)
- ALX3 (ALX homeobox 3)
- CFAP119 (cilia and flagella associated protein 119)
- KCTD16 (potassium channel tetramerization domain containing 16)
- EFCAB12 (EF-hand calcium binding domain 12)
- RNF227 (ring finger protein 227)
- RBPJL (recombination signal binding protein for immunoglobulin kappa J region like)
- IL1A (interleukin 1 alpha)
- TCTN1 (tectonic family member 1)
- ANKRD63 (ankyrin repeat domain 63)
- SH2D4B (SH2 domain containing 4B)
- TIGD2 (tigger transposable element derived 2)
- GDF6 (growth differentiation factor 6)
- CDH3 (cadherin 3)
- RWDD2A (RWD domain containing 2A)
- GMPR (guanosine monophosphate reductase)
- FLT4 (fms related receptor tyrosine kinase 4)
- ILDR1 (immunoglobulin like domain containing receptor 1)
- PRIMA1 (proline rich membrane anchor 1)
- FASTK (Fas activated serine/threonine kinase)
- SHLD1 (shieldin complex subunit 1)
- ABCA7 (ATP binding cassette subfamily A member 7)
- DCP2 (decapping mRNA 2)
- PRMT2IP (PRMT2 interacting protein)
- LRP3 (LDL receptor related protein 3)
- SLC25A18 (solute carrier family 25 member 18)
- SH2D3C (SH2 domain containing 3C)
- VSIG10L (V-set and immunoglobulin domain containing 10 like)
- IPCEF1 (interaction protein for cytohesin exchange factors 1)
- SUPT5H (SPT5 homolog, DSIF elongation factor subunit)
- GPSM1 (G protein signaling modulator 1)
- MYOF (myoferlin)
- CDK8 (cyclin dependent kinase 8)
- EPS15 (epidermal growth factor receptor pathway substrate 15)
- KANSL1 (KAT8 regulatory NSL complex subunit 1)
- MFAP3L (microfibril associated protein 3 like)
- RPA3 (replication protein A3)
- PCSK1N (proprotein convertase subtilisin/kexin type 1 inhibitor)
- PCBP1 (poly(rC) binding protein 1)
- RAVER1 (ribonucleoprotein, PTB binding 1)
- DHRS12 (dehydrogenase/reductase 12)
- MED19 (mediator complex subunit 19)
- TINCR (TINCR ubiquitin domain containing)
- MGLL (monoglyceride lipase)
- ATP8B3 (ATPase phospholipid transporting 8B3)
- TXK (TXK tyrosine kinase)
- MUC12 (mucin 12, cell surface associated)
- AKR1C3 (aldo-keto reductase family 1 member C3)
- ZNF24 (zinc finger protein 24)
- CPSF6 (cleavage and polyadenylation specific factor 6)
- H2BC26 (H2B clustered histone 26)
- USP11 (ubiquitin specific peptidase 11)
- GUCA1A (guanylate cyclase activator 1A)
- SPTSSB (serine palmitoyltransferase small subunit B)
- TEAD4 (TEA domain transcription factor 4)
- DCUN1D3 (defective in cullin neddylation 1 domain containing 3)
- TADA1 (transcriptional adaptor 1)
- DOCK10 (dedicator of cytokinesis 10)
- EFNA2 (ephrin A2)
- PNPT1 (polyribonucleotide nucleotidyltransferase 1)
- ADGRA3 (adhesion G protein-coupled receptor A3)
- CTNNA2 (catenin alpha 2)
- P3H4 (prolyl 3-hydroxylase family member 4 (inactive))
- KLF13 (KLF transcription factor 13)
- TMEM14B (transmembrane protein 14B)
- DBT (dihydrolipoamide branched chain transacylase E2)
- PPCDC (phosphopantothenoylcysteine decarboxylase)
- EEF1A1 (eukaryotic translation elongation factor 1 alpha 1)
- TGOLN2 (trans-golgi network protein 2)
- ZBTB1 (zinc finger and BTB domain containing 1)
